Gene list: HLA-DPA1
Species: Homo sapiens
Database: Enrichr library LINCS L1000 CRISPR KO Consensus Sigs
Set type: genes differentially expressed after knockdown, knockout, mutation or overexpression of the named gene
Resource: https://maayanlab.cloud/sigcom-lincs/#/Download

Up-regulated or higher (244):
ABAT, ABCB1, ACAA2, ACAT1, ACD, ACVR1, ADAMTS1, ADAMTS5, ADCY1, ADCY9, ADGRL2, ADIRF, AGTR1, AHNAK2, AKR1C1, AKR1C2, AKR1C3, ALB, ALDH8A1, ALDOB, ANGPT1, ANK2, ANPEP, AOX1, AQP3,
ARHGAP29, ARHGEF7, ARMCX1, ASB13, ASPA, ASS1, ATP6V1D, BAZ2B, BBOX1, BDH2, BHMT2, BICC1, BLNK, CA12, CCL19, CCL21, CCNG2, CDC20, CHGB, CLEC3B, CLU, COBLL1, COL4A3, COLEC12, CPE,
CPT1A, CRABP1, CRABP2, CRCT1, CRYAB, CSRP2, CTSC, CXCL12, CXCL14, CYFIP2, DAB2, DCLK1, DDX39A, DIP2C, DLC1, DLK1, DNMT3B, DPP4, DPYSL2, DST, DTX4, ECHDC3, ECM1, EFHD1, EMX2,
ENO3, ENPEP, ENPP2, EPS8L1, FAM110B, FBN2, FHL1, FLT3, FMO1, FOXD1, FSTL1, FXYD2, GATM, GCH1, GLS, GNAS, GNG11, GPX7, GSTM1, GSTM2, GSTM3, GSTP1, GSTT1, GUCY1A1, HERPUD1,
HILPDA, HMGN3, HOXB2, HSPB1, HSPB8, IGFBP3, IGFBP5, IGSF3, IL17RB, IL1R1, IMPA2, INPP5A, IRF8, JAM3, KCNE4, KLF6, KLK5, LAMB1, LPAR1, LRP2, LYPD3, MAP7, MATN2, MEIS1, MFAP4,
MFAP5, MGLL, MME, MN1, MT1E, MT1F, MT1G, MT1H, MT1HL1, MT1X, MXD4, MYCN, NBEA, NDRG1, NEBL, NECTIN3, NEFM, NUP210, NYNRIN, OGDHL, OSBPL1A, P3H4, PBLD, PBX3, PCK1,
PCOLCE, PDE2A, PDGFC, PDGFD, PDZK1, PEG10, PER1, PFKFB3, PFKP, PHGDH, PIK3C2B, PLAGL1, PLIN2, POGLUT2, PPIC, PPL, PPP1R14B, PPP1R3C, PRKD2, PROCR, PRODH, PRRG1, PRSS3, PSD3, PTGIS,
QPRT, RAP1GAP2, RBP4, RBPMS, REV1, RFTN1, RHCG, RNPS1, RRAGD, RTN2, S100A14, SASH1, SCG5, SCGB1D2, SCGN, SDC2, SEL1L3, SELENOP, SFRP1, SGCE, SH3TC1, SIK3, SLC38A1, SLC3A1, SLURP1,
SMAD1, SPRED2, SPRR1A, SPRR1B, SPRR2B, SRPX, SSBP2, SUCLG1, SYNE1, TBC1D1, TBC1D16, TCF4, TCF7L1, TCL1A, TCTA, TENM3, TEX10, TIMM22, TJP2, TLE4, TMEM131L, TMSB15A, TMT1A, TNFRSF10B, TNFRSF11B,
TNNT1, TP53I3, TPBG, TSPAN12, TTC39A, TUBA1A, TUBB2A, TUBB2B, TUBB3, TUBB4B, TUBB6, TWIST1, UBA1, UCHL1, UGCG, VLDLR, VPS72, ZIC1, ZNF165

Down-regulated or lower (250):
A2M, ABCG2, ACTG2, ACTN1, ADO, ADORA2B, AIF1, ALOX5, ALOX5AP, AMIGO2, ANXA1, AOAH, APOBEC3B, APOC1, AQP9, ARHGDIB, ARHGEF6, ARMC1, ATP10B, BCL11B, BCL2A1, BMP4, BPI, C1QA, C1QB,
C3AR1, CAMK2N1, CANX, CASP1, CCK, CCL20, CCL4, CCN2, CCR5, CD14, CD163, CD48, CD53, CD69, CD93, CEACAM8, CEBPB, CHAC1, CHPT1, CHRM3, CLCA1, CLEC2B, CLEC4A, CLEC5A, CLEC7A,
CMPK1, COL11A1, COL1A2, COPS7A, CORO2A, CPOX, CSF2RB, CSGALNACT1, CSPG5, CST1, CST4, CST7, CX3CR1, CXADR, CXCL10, CXCL5, CXCL8, CYBB, DDX3Y, DEFA4, DKK1, DNAJA3, DNAJC7, DPYSL3, DRC9,
EGR2, EIF1AY, ENC1, ENO2, ENTPD1, EPHA4, ERAP1, FABP7, FCER1G, FCGBP, FCGR2A, FCGR2C, FCGR3B, FCN1, FERMT1, FGG, FGR, FHOD3, FPR1, FXYD3, FYB1, GABRA5, GALNT3, GANAB, GBP1,
GCLC, GIMAP4, GLUL, GNA11, GNLY, GPR65, GPRC5A, GPX2, GYPC, GZMA, GZMH, GZMK, HBB, HK3, HLA-DQA1, HMGCS1, HNRNPA0, HP, IGFBP1, IGSF6, IKBKE, IL2RB, IL7R, IPO7, IRS2,
ITGA6, ITGAM, ITGB2, ITK, JAG1, JUNB, KDM5D, KLHDC8A, KLRB1, KRT19, KRT81, LAPTM5, LBH, LCP1, LCP2, LGR5, LMO4, LPAR6, LSM5, LST1, LTF, LY96, LYPD1, M6PR, MAD2L1,
MARCKS, METRN, MICAL2, MMP12, MMP7, MMP8, MNDA, MS4A3, MUC4, MUC5B, MXRA5, NAMPT, NCAN, NCF2, NDN, NECAP1, NELL2, NFE2L3, NKG7, NLRP2, NOX1, NPL, NPTXR, NR4A2, NRN1,
NUDT4, OLFM4, P2RY13, PADI2, PANK2, PDE4B, PDIA3, PFDN4, PHB2, PHLDA1, PLA2G7, PLAC8, PLN, PMP2, PPBP, PRG2, PRNP, PSMF1, PSPH, PTGES, PTP4A1, PTPN22, PYCARD, RAP2A, RARRES1,
REEP5, RETN, RFC5, RNASET2, RPS17, RPS4Y1, RSL24D1, RXYLT1, S100A12, S100A8, S100A9, S100P, SELL, SERINC5, SERPINA3, SERPINF1, SFRP4, SH3BGRL, SLAMF7, SLC7A11, SLC7A5, SLCO1B3, SOX9, SPINT2, SRC,
SRD5A1, SSX1, STEAP1, STXBP2, TACSTD2, TCN1, TESC, TLR1, TLR4, TM6SF1, TMC5, TMEM106B, TMEM14B, TMEM158, TMEM230, TNFSF10, TNIK, TRIB2, TSPAN8, TWF1, TYROBP, UTP14A, VASH1, VSIG4, XCL1
